# DDX51

Organism: Homo sapiens
Source: Harmonizome dataset LINCS L1000 CMAP CRISPR Knockout Consensus Signatures
Set type: gene perturbation
Association: gene-gene associations by differential expression of gene A following perturbation of gene B
Measurement: gene expression by L1000 assay

DEAD (Asp-Glu-Ala-Asp) box polypeptide 51.  (NCBI Entrez Gene Database, 317781)

Increased expression (249):
SSBP2, CHAC1, LEF1, COL15A1, ASNS, RALB, FGF13, PEG10, SCGB1D2, ATP6V1D, DNAJA3, TGFBI, AKR1C3, SCGB2A1, SULT1C2, PLXNC1, CCNG2, HSPB1, MEIS1, GJA1, ALOX5, SPINK1, FBLN1, DCLK1, DMXL2,
MME, GALC, MAF, JCHAIN, GULP1, GRIA2, XK, DDIT3, HEPH, PLK2, HSD17B2, BASP1, GOLM1, PDGFC, SYT1, IGFBP5, PDGFD, ARL4A, NID1, ALDH7A1, ANK2, ANPEP, TUBB2A, MECOM, HBD,
PRKAR2B, HOXB2, COL4A5, NAV3, CTSA, IRF1, GARS1, SERPINE2, TRIB2, CA2, HHEX, NIBAN1, PRDX2, NEFH, ARHGEF40, CXCL10, MGLL, TCTA, GATA2, REXO2, SLC7A1, PLEKHA5, DCN, TMX4, MAGEA3,
AKR1B1, MPPED2, HBB, CYTL1, RIPOR2, CPA3, FKBP1B, RND3, EPB41L3, CDKN1A, VAMP1, AKR1B10, CDKN1C, GUSBP3, SEMA6A, IGF2BP3, MT1G, ATP5MJ, IGLL1, HIC2, RALBP1, STAB1, AGTR1, FABP5, STC2,
PLBD1, BLVRB, DHRS11, FKBP11, KCNK3, BTBD3, MT1E, LRRC17, TENM3, CHN1, TWIST1, SEPTIN6, RTN1, FLRT3, DYSF, MDK, INHBE, PFN2, CHGA, HK2, RRAGD, HSPA6, BIRC3, CCN3, CAV1,
PLCB1, DEPTOR, PRSS3, CYP1B1, EIF5A, CCDC86, ACP3, AADAC, STXBP6, RAI2, PLAGL1, FBXL7, KAT2B, PCLO, G0S2, COL5A2, PDZRN3, GDE1, ZEB1, NPY1R, RAB7A, TSC22D2, UCHL1, NCOA1, TMEM131L,
PBXIP1, EGLN3, CRISP3, TLE4, ZEB2, BEX4, SLC30A1, FBXL5, COG7, LUM, SSX1, IDO1, F13A1, CDK2AP1, THY1, PPARG, ADARB1, ROBO1, RTN2, IQSEC1, PI4KA, HMGCS2, SLC16A1, DAAM2, OGN,
BACH2, RASA4, SELENOP, KLF10, FIS1, ALDH1A1, LGALS3, RCBTB1, SPTBN1, SHC1, TAC1, COL14A1, LOXL1, SST, ANXA5, SRPK2, ID1, SSPN, CLU, TBX3, CAV2, KANK2, REV3L, ZNF652, FZD2,
ERBIN, EGFL6, MAN2A1, STC1, DCLRE1C, MAP1LC3B, BEX3, TMEM164, CPM, NID2, ADM, BMP2K, TBL1XR1, BANK1, UPF3B, VCL, RNF6, POU2AF1, KIF2A, FGF9, PLPP1, GTF2H2B, LYST, LRIG1, SGCE,
H2AC6, TAX1BP1, SERINC5, ATP2B1, PDZD8, KCNJ2, CHPT1, CDC42EP3, MARCHF8, TAX1BP3, LDB2, DPYD, PACSIN2, MPP1, ORC1, DDR2, MXI1, THSD7A, CXCL13, ZNF83, HSPA4, NFE2, GNA11, TNFAIP2

Decreased expression (250):
MAP7 SLC5A6 S100A8 CNPY3 SLC1A1 INHBA SLC39A8 SRC EMP2 ARHGDIB CTSZ ADORA2B STXBP2 METRN TFF1 BAX S100A7 LGALS13 BGN LAMP3 ANXA6 TPM4 TNFAIP3 PECR PROM1
LCP1 ACAT2 CALM3 SULF1 C3 ITGB2 ADO THBS2 SPOCK2 NUCKS1 THBD PLK1 RARRES1 RETREG1 ANOS1 BMP6 SLCO1B3 NVL CACNA2D2 COMP FABP7 PDE4B MGP FUT1 ASCL1
PDLIM3 LIMCH1 RGS10 SDC1 VAMP8 KRT19 ADGRG6 GLO1 PON3 HNRNPA0 EDN1 JPT2 FASN GLUL MEF2C TAF15 RBM34 EPN2 KCNJ15 LCN2 NPEPL1 SPINT2 SFTPD HIP1 SLCO4A1
DHCR24 FERMT1 IFRD2 SCD FST NNMT BIRC5 TSPYL5 MYO6 NDRG2 BRCA1 CEMIP CALR PIP KLHDC3 ALDH3A2 ERBB3 TOMM20 FAR2 CES1 GUCY1A1 KIFC1 CD9 FPGS SYNM
APOD HEY1 BZW1 RGCC NDFIP1 FAM107A PLAUR LEFTY1 JUND DOCK4 PNMA2 MBL2 SFRP4 FOS HAS2 UBE2L6 DSP DCXR PDIA3 NEBL LMNB1 MMP7 PTGES SERPINB5 EFNA1
MREG YWHAE GFAP ALOX5AP DHRS3 TIMP3 RAB11FIP1 FBP1 ENPP1 PMP2 SELENOW DIPK1A HCLS1 PODXL ALDH1L1 PALLD NKX2-1 RAD23A OLIG2 GLYAT KLF6 RAB5C HPD CCDC47 SPAG5
SAMSN1 IFITM1 IL1RAP APH1A SHB PADI2 FUS EEF1D MMP9 HOPX PCSK1N RAD51 GTPBP8 MYBL2 KLF9 MSLN AREG SMARCD2 SEL1L3 KRT8 CBFB MARCO NLRP2 FOSB TERT
PSD3 CEACAM6 PLN MRPL2 RNASET2 PAH ST3GAL5 RNASEH2A CIAO3 SIK1 LRP5 PRTN3 CDCA3 FXYD6 HGSNAT SFTPA2 ASH2L CXCL1 ABHD2 ACAN IRF6 FOXC1 PTK2 SPRR3 DRAM1
SF3A2 FCN3 GPRC5A PER2 NDRG4 COL9A2 KDELR1 CRK PLPBP SEC14L2 MYH7B ABCA3 DEGS1 CD300A CDC5L IGFBP1 LY6E IL27RA SIGIRR RUVBL1 NSMF ZBTB38 GPM6A TYROBP RAPSN
MATK ALCAM TRIP13 CD74 ATAT1 LY6D SDC2 CYBA THBS4 IPO7 ARSL AGR2 MUC5B FMO3 CYP2B6 COTL1 HAUS4 SLC27A2 CCRL2 MICAL2 RIPK4 FBXO28 NPM3 ACKR3 ACOX2

Link: https://ncbi.nlm.nih.gov/gene/317781
